Set: RAP2A
Organism: Homo sapiens
Source: Harmonizome dataset CM4AI KOLF21J CRISPRi Gene Perturbation Atlas
Set type: gene perturbation
Association: gene-gene perturbation associations by differential expression of gene A following perturbation of gene B
Measurement: gene expression by RNA-seq
RAP2A, member of RAS oncogene family.  (NCBI Entrez Gene Database, 5911)

Increased expression (231):
ITK SLC6A18 LY86 CD93 ASB15 SLC6A4 CARD18 SLC5A8 KLRK1 PPBP TRIM10 FGL2 UPK3A HMGCLL1 DEFB1 TUBA3D PCDHB10 PTPRH OAS2 IL15RA SPDYE6 FAM3D HBA2 KLHL35 SBK3
CRB1 TSGA13 SOWAHB SHE TREML2 ATOH1 SPRR2D LGALS2 RNF133 GALR2 ASGR2 THSD1 NMUR1 C8orf74 GUCY2D RAX FOXA1 SHC2 GIMAP4 SLC23A3 LIM2 LYNX1 UNC45B GFI1 BIRC3
UBE2U STAP1 FAM90A24 PLPP4 CLXN NSG2 SMIM41 CASTOR2 ELFN2 OTOF YIPF7 BEND2 LTB4R2 SIM1 SPATA46 PCARE CIROZ SMIM32 MAP3K4-AS1 DEFB109B CIMAP1B ZNF593OS CFAP97D2 SMIM43 TRIM75
MPIG6B SPACDR TBC1D3L LMNTD2 GOLGA7B CXCL14 MSX2 TMEM233 C10orf67 CATSPER3 IL31RA THPO CYP2F1 AMBP FOSL2 NHLRC1 CCR8 USP44 XKR3 RASD2 CSAG1 C4orf50 PCDHGC3 NPIPB8 TAS1R2
FGFBP1 SAMD15 S100P EDAR PMCH RSPH10B ADAM7 FAM177B PSKH2 ZNF219 MAB21L3 DRD4 ST6GAL2 APBB1IP SPATA45 SLC22A24 TBC1D10C BPIFB1 ERMN CCDC152 KCNK3 TCEA3 GPR12 UBQLNL TCTN2
CXCR4 CXCR6 RTBDN SIAH3 EPGN FAIM2 GPR150 SP140L NPY2R SMPD1 TEX29 EVI2A MZB1 GSDMA ITGAM CYP2D6 TMEM31 ASTL UTS2R PTPN20 CALR3 LY96 FGR ANKRD55 SMIM17
AGAP2 SIGLEC16 PRSS2 CLCA2 TULP2 MC5R ADIRF DND1 COCH PSORS1C2 SLITRK1 MMP10 TMPRSS15 FOXP3 PRDM13 DEFB134 CD8B CDCP2 OR52I2 CD3E KPNA7 GLT6D1 MEIG1 BTBD19 NRGN
FZD1 CHRM4 ECM1 ASCL5 NANOGP8 H1-0 CRIP2 VWA5B1 TSPAN5 JAK2 SCCPDH ADARB2 COLEC12 ZYG11B LURAP1L TCIRG1 DCST1 RANBP17 SLC8A3 ZBTB8B PTTG1IP IFT74 FCHO2 SKA3 GNB5
PCDHGB6 ATP2A3 ANP32E SLC41A2 MITF UFSP2 LY75 NUDC ZDHHC17 JUP TMEM167B DECR2 LRBA GPR176 VCL HOGA1 PIK3R2 RUSC2 SENP7 TRMT61A ARSG OLFML3 RTL8B ATP6V0B KANK3
BRME1 NMD3 PDE8A TM9SF4 SLC25A37 LRP1B

Decreased expression (134):
TMEM106A, RAP2A, ARHGAP32, BAAT, MINDY1, SEC24B, CPHXL2, LHX1, ACADL, SPINT4, IL17C, EOLA2, ACAN, A1CF, GARIN5A, LCP2, SPMIP8, ACTR3C, TNFRSF11B, MBLAC1, GCSAM, UBE2QL1, POU2F3, FAM107A, C2CD3,
C1QTNF1, SEMA3G, ADGRG1, TACSTD2, NPIPB9, TM6SF2, ERAS, TAS2R31, VN1R1, PARP3, SCN2A, TANGO2, TMIGD3, GABRR2, BCL2L10, KCTD19, KCNF1, EFCAB12, CTSK, IRF2-DT, P2RX3, DUSP13B, ATRX, CDC20B, SYNPO,
TMEM255A, USP35, RET, DOC2A, TMEM221, LOC107985101, RNF207, ADGRG6, ZNF691, TM7SF2, PLPPR4, FGFR3, CHRM2, DRC3, RPAP1, ESRRA, CREBL2, MUC12, ZDHHC6, TTC28, AEBP2, EIF3I, STX17, TEN1, CTC1,
SFXN2, PCMT1, ABRACL, COPB1, SHARPIN, SPATC1, SEMA4F, CITED2, MRPS9, LTBR, RUFY1, POLRMT, LRRC37A3, DPF1, PFDN5, SCX, SLC25A23, SIRT1, GTF2H5, KCNK10, STOML1, RBPJL, BMP8A, DEPTOR, RBM20,
BASP1, PRPF40B, NID2, TRIM27, CDV3, KAT7, GRAMD1C, ZC3H12A, KIF18B, NECAB3, SNAPC5, ARK2C, SNRNP48, RAB14, HCN4, TSPEAR, ZNF281, SNX33, MIMS1, GMIP, PPP2R2C, MIF, OSBPL5, PRKN, EFCAB7,
SCML1, CRYBG2, KLK13, LRRC26, ABCD1, DNAAF3, ZNF527, MYH3, ATP5F1E
